PHYH
Homo sapiens, Harmonizome dataset LINCS L1000 CMAP CRISPR Knockout Consensus Signatures

phytanoyl-CoA 2-hydroxylase. This gene is a member of the PhyH family and encodes a peroxisomal protein that is involved in the alpha-oxidation of 3-methyl branched fatty acids. Specifically, this protein converts phytanoyl-CoA to 2-hydroxyphytanoyl-CoA. Mutations in this gene have been associated with Refsum disease (RD) and deficient protein activity has been associated with Zellweger syndrome and rhizomelic chondrodysplasia punctata. Alternate transcriptional splice variants, encoding different isoforms, have been characterized. [provided by RefSeq, Jul 2008] (NCBI Entrez Gene Database, 5264)

Link: https://ncbi.nlm.nih.gov/gene/5264
Set type: gene perturbation
Association: gene-gene associations by differential expression of gene A following perturbation of gene B
Measurement: gene expression by L1000 assay

Increased expression (250):
FABP4 DHRS2 STK10 NIBAN1 XIC AZGP1 THBS4 SFRP1 AKR1C3 FXYD3 SERPINB2 NEFH RB1 E2F2 MB TACSTD2 PEG10 TM4SF1 TSPAN13 IFI27 CNTN1 ALDH1A3 AKR1B10 DES IGFBP5
S100P CILP TTN AKR1C2 SLC2A10 FILIP1L PHLDA1 CKM VWF GJA1 COL15A1 AKR1C1 ISG15 LHFPL6 SRPX ACTC1 KLHL41 SLC7A5 HSPB8 CRYAB CEACAM6 ZFP36L1 GATM KIF2C DAAM1
PLA2G2A RASSF2 C3 CPE HSPA6 RNF167 MEIS2 COL14A1 IFITM3 CAV2 DLK1 TGM1 PODXL PCNA PPIC ATP6V1G1 CPB1 PYCARD FRY IFI44L BLVRB AGR2 PRDX2 CD36 PER3
TBC1D9 ACTA1 CDH5 CD70 OAS2 SPINK1 SYNM LYPD1 LYPD3 TIMP3 PLXDC1 TLE4 AMOTL2 ACKR1 WWTR1 TNNC1 RPS6KA2 AQP1 LUM TCN1 SPARCL1 SLC39A6 ITM2A KANK1 KRT13
LRIG1 HPGD OGN GPC3 OAS1 TNNC2 TSPAN7 ABCG1 ZNF589 IGF1 ARHGEF7 MYBPC1 NSDHL CELSR1 LSP1 MYL1 MFAP4 RARRES2 HLA-B RHCG FOXN3 PTCH1 SLN TNNI2 SEC16A
HTRA1 VASH1 TMPRSS11E CX3CR1 TCF4 MYL2 ATP2B4 GPX1 PLCB1 DNAJC12 NID1 GDF15 SRC CD55 S100A2 TAGLN DHCR24 AADAC RAMP3 NR4A1 SEMA3C KIF5C TGFBI EFEMP1 ADGRL2
MCL1 CHMP4A IFI16 EFNB2 CERS4 PDLIM3 FAM50A OAS3 FYCO1 TIE1 ARPP19 DKK3 C1QA KLK12 TGFBR3 FN1 IRF9 ACP3 GCLC PDLIM5 KAZN FGG CFB CCNG2 PLAGL1
UGCG PCCB THBD IFIT1 FMOD SFRP4 IFI44 TFPI2 AKAP8L RTN2 ECM1 VLDLR GREB1 RABAC1 PDZK1IP1 TNXB TPM3 LRRC17 PPP1R3C ADAM12 SH3GLB2 ELK3 CAV1 MAP4K4 PALMD
FGF13 BST2 DUSP5 ATP7A RBM47 STAM STAB1 CYB5A SPRR3 VEGFD ELP1 TNS1 PDGFD MYH2 ACTN2 ADARB1 COL5A1 ADIPOQ TRIB2 ABCA1 IGFBP2 SCNN1A PIK3CD PPP2R3A TGFB1
HLA-C ANXA9 MX1 CSTA PTPRG LCN2 TNNI1 GPATCH8 RFC5 FBLN1 TSC22D2 EDNRA CRABP2 ZNF185 CHRDL1 EEF1A2 MEIS1 WLS CD34 CDC42BPB YAP1 MYBPC2 SOWAHC HLA-A TSPAN12

Decreased expression (250):
CHP1, ADD3, PRR7, SNAP25, TLCD3A, CD1E, NUDT11, RPS4Y1, SDC2, CHI3L1, NRGN, MMP12, NEFM, KDM5D, IFT57, PUF60, PRKCA, DAXX, DDX3Y, FAR2, NT5E, SLC4A4, DMTF1, EIF1AY, PROM1,
CD1B, CD27, CXCL9, CXCL13, CTNNAL1, CSTPP1, RTN3, ACOT9, PTP4A2, POSTN, CD1A, ADAMDEC1, MCOLN1, BEX1, CIAO3, EMP3, RETREG1, APLP2, SLC3A1, SPA17, CCDC86, RASGRP1, SLC1A1, NME5, SEPTIN11,
NELL2, DNM1L, GLUL, ASRGL1, CCL18, FYB1, CSTB, HMGA1, TCF7, MARCKSL1, ITPR3, NBPF10, TOX, LZTFL1, CMAHP, ATP6V1B2, PLK1, LGALS13, LRP4, SAP30, HGSNAT, SPINT2, CDC42, IGFBP1, CXADR,
ANXA4, PITX3, DCUN1D4, SLC7A7, BMP2, FAM13A, ANK3, PLOD2, ZNF580, PAK1, CRLF1, P4HA1, MMP9, RGS10, OPHN1, FBXL2, EVI2A, SRPK1, ANGPT1, SDC4, POU2AF1, GTPBP8, CSPP1, MICAL2, AZIN1,
SAMHD1, F2RL1, CD52, CHPT1, MLX, KCNJ16, BRD2, YWHAE, C2CD5, ALDH2, TAGLN3, WEE1, DEGS1, FLOT1, CD9, FAM169A, SORBS2, ARHGEF40, FADS1, PECR, ARL6IP5, NINJ1, AK5, SCRG1, CLNS1A,
GREM1, GAL, CD44, MAOA, AHNAK, DDAH1, PCSK1N, PAPSS1, SORBS3, RIMBP2, VSNL1, CCDC92, CCDC68, DIO1, UGP2, ELANE, UGT2B15, OAT, DNAAF11, TSHR, SELENBP1, ACVR1B, TG, CRABP1, BTG3,
HMGB1, LRRFIP1, FNTA, HS3ST2, CYP4F3, RTN1, AOC1, CYP3A5, PHKG2, ANP32E, CD2, CCT8, CTSZ, FAM171A1, XPNPEP1, GLDC, IL17RB, CXCL14, CD4, TYRP1, MS4A12, SCN3B, SOD1, APLP1, ISYNA1,
EREG, CLEC11A, ESD, NVL, BBX, STMN2, CD3E, UCHL1, ATP6V1A, LY75, ENO2, LGALS2, SLAMF7, MAGEA3, FXYD2, HNRNPL, IL7R, TPH1, TSPYL5, GNG4, KCNJ15, CDKN1B, CEP43, MUC2, PCK1,
HDAC9, SMURF2, CLDN8, SMYD2, GABRA2, ACOT13, BCL11A, GABRA5, TIPRL, MAPKAPK3, TCTN2, APOO, DMXL2, CD3D, PSD3, ARL6IP1, PCDH9, DPYSL2, TDP2, XPO7, STMN4, PHIP, C4BPA, KLF6, MTCH1,
USH1C, TNFAIP8, IQCK, PPA1, CYTIP, PBLD, GNPTAB, FKBP5, TXN, USP9Y, CR2, PON3, CHN1, ACSL5, SGCG, BBOX1, H1-4, RDH5, AQP8, ADAM28, EPCAM, ACAA1, F5, SCAMP1, NRXN1
